Organism: Homo sapiens
Source: Enrichr library LINCS L1000 Chem Pert
Set type: genes differentially expressed after treatment with a drug or compound
Resource: https://clue.io/

Up-regulated or higher (8):
- AKT1 (AKT serine/threonine kinase 1)
- ANO10 (anoctamin 10)
- APIP (APAF1 interacting protein)
- APOA1 (apolipoprotein A1)
- CDKN2D (cyclin dependent kinase inhibitor 2D)
- CLOCK (clock circadian regulator)
- DDB2 (damage specific DNA binding protein 2)
- REEP5 (receptor accessory protein 5)

Down-regulated or lower (9):
- AMPH (amphiphysin)
- ATP2B2 (ATPase plasma membrane Ca2+ transporting 2)
- DAXX (death domain associated protein)
- MAPK9 (mitogen-activated protein kinase 9)
- NOP14-AS1 (NOP14 antisense RNA 1)
- ODR4 (odr-4 GPCR localization factor homolog)
- OPLAH (5-oxoprolinase, ATP-hydrolysing)
- P4HA2 (prolyl 4-hydroxylase subunit alpha 2)
- RMC1 (regulator of MON1-CCZ1)

Set: CPC004 VCAP 24H-tacrolimus-10.0
